# MCF7 DECITABINE 10NM 24H

Organism: Homo sapiens
Source: Enrichr library Sciplex Drug Perturbation Signatures 2025
Set type: genes differentially expressed after treatment with a drug or compound
Resource: https://jaspar.elixir.no/

Up-regulated or higher (500):
KRIT1, LONP2, RPS12, FIS1, VPS13D, SASH1, TOP6BL, RERE, GRSF1, UBA52, CEMIP2, BTBD9, RPS14, ABL2, CYRIB, ARFGEF1, SERINC5, PMEPA1, RPS23, BCAS3, STRN3, DENND6A, HMBOX1, TMEM165, TYW1,
APPBP2, MBOAT7, RNASE12, HIPK3, CCDC83, ZHX3, RPS29, TFRC, LRCH1, FLOT1, FBXO42, TTC3, TRAM1, FHIT, MDN1, SMURF2, NT5C2, PDLIM5, ARSD, ARPP19, UBE2E1, DYM, N4BP3, CPNE3, MGRN1,
CHD7, REEP3, RPS15, CAB39, ZFHX3, NOP58, ALCAM, ATOSA, TMEM123, TRNAU1AP, PRSS8, RNF149, HELZ, RBM25, CLU, PAWR, RPL3, GOLGA8B, ANAPC11, PUM1, LATS1, STXBP1, FAM13B, GTF2IRD1, PPM1D,
TPD52L1, GLB1, COL4A5, SMARCA4, SLC25A36, USP48, RPL18, YDJC, PDCD11, STARD13, TNRC6A, STC2, GTF2F2, NUFIP2, EIF3B, KPNA6, GPRC5A, LPP, BLTP2, VMP1, NUP160, TTI1, WDR37, BAZ1A, MIDEAS,
MTDH, TFDP2, OLA1, KANSL1, OPHN1, MYB, MICU2, DCAF5, RPL37A, RSL24D1, HIF1A, UBE3D, PTTG1IP, CD9, RHPN2, COP1, AHNAK, UVRAG, ILRUN, FOXJ3, ABR, UBR5, PDE8A, MRTFB, ANXA2,
PRLR, ATP2B1, YWHAZ, MRTFA, ZNF217, MREG, CHD1L, TMOD3, EEIG2, RNF115, ATXN7, CTBP2, ATP8B1, LRCH3, HDLBP, PSME4, TMX1, SEC31A, B4GALT1, IQGAP1, PCYOX1, MAP2K1, ZFAND3, UBL3, RPL37,
SLC6A14, GOLGB1, CCNY, SYTL2, TBL1X, ATXN3, LATS2, TXNDC12, ARID2, TRIM33, ZKSCAN1, NDUFB6, ABTB2, HNRNPC, RPS18, NOTCH2, TMEM120B, TOP2B, S100A10, RPLP1, PLOD2, XRN2, RPS25, FUS, EPB41L5,
MYH9, YTHDF2, GSTK1, ZNF609, CERS2, RPL12, DTNA, CNBP, DAPK3, KIF4A, ST3GAL1, TCAF1, SPTBN1, APBB2, AGO3, PRAG1, PTPRK, PRKG1, IST1, HS3ST3A1, DLG5, NLN, FLVCR2, ARFGEF2, KAT6A,
ACTR2, DSCAM, SLC1A5, RAB22A, RAP1A, EAPP, NAA15, TAF1, ABCC1, SKA2, ADAMTS19, SMYD4, UBE4A, NQO1, QRICH1, STAU1, KIF13A, CCDC125, EHBP1, EEIG1, SEC62, SCARB1, TLK2, HDAC8, MORF4L2,
PUM2, POLR3C, RPL15, NSRP1, ATG5, SLC7A5, URGCP, WDR73, RPS3, ABCC5, KYNU, RMND5B, PTRH2, KIDINS220, EIF3G, ARHGAP12, ARTN, NT5DC3, ITGB5, NCOA2, FXYD3, NEBL, ATP9A, BMP7, CELSR2,
CEP95, ELAPOR1, BRWD1, ZBTB2, LRIF1, CCNT1, SPTAN1, COX8A, MAP2K5, MARVELD2, EIF2AK3, AHI1, SHTN1, RPS5, HM13, TANK, LOC102724023, ANKAR, SUMO2, DHX9, ANP32A, MYO9B, GAB2, RPL30, TCF12,
NAA50, PRKAR2A, IFT56, HNRNPL, WDR59, SERPINA2, CTNNA3, PRKAR1A, HSPD1, CST3, BRIP1, POLR1D, SEMA4B, BASP1, MTMR12, CLDN3, DCTPP1, GOLGA1, SULT2B1, TAB3, ARIH1, ETFA, RPL18A, SLC16A6, TANC2,
CNOT2, SGMS1, LSM14A, IKBKB, LEPROT, RPL32, PPL, COL4A6, ABHD2, ZDHHC7, FZR1, OSBPL10, GNAQ, RPL31, OTUD5, HSP90B1, FAM168A, RTN4, RBM47, ENSA, AOPEP, MYO1E, ADARB1, HIBCH, MAPK14,
NBPF12, SEC16A, CUL1, RPLP0, RPL10A, SUPT6H, EXT1, LCOR, HS6ST3, IGF1R, ZSWIM6, PARD6B, ZSWIM5, ELAVL1, TBL1XR1, OSBPL1A, FLNB, RPL19, RABEP1, CHD1, ITPK1, TJP1, RPS21, CTNNA1, ZNF280C,
UBL4A, DNM2, GAPDH, HACD1, FAM234A, OSBPL8, FERMT2, NAV1, SIN3A, PSEN1, ATG7, HOOK2, RPS16, LGALS3, CAPNS1, SERPINE1, OTUD7B, OSGIN2, SCUBE2, AATF, SPRED2, RPS10, IGBP1, XPO1, BTBD1,
TAF15, GSE1, ATP6AP1, RAD51C, TBC1D23, MRPL13, WWTR1, NECTIN2, BSG, CREB3L2, TARBP1, LUC7L3, CAMSAP1, EEF2, BAG1, PFKFB3, GTPBP4, NCAPG2, B3GALNT2, BRAF, KDM5B, PKN2, ANAPC5, COX7A2, PTPRG,
SAR1B, ATP5MC2, ZBTB38, STK38, TGFB2, CDK6, MBTD1, FNBP4, WWP1, RGS12, TMSB10, ZFP64, LITAF, ITGA2, QKI, PBX1, PDXDC1, COX6C, PACS1, CDK17, TPM4, RPS8, ARSG, GPBP1, SRPK2,
MACC1, EMCN, PABPC1, PTBP2, MMAB, PRRT3, RPS17, VIRMA, DCTN4, PREX1, RPL35A, APP, HPCAL1, NDUFAF6, RASAL2, SMARCC1, RPS19, HS2ST1, SFTPA2, FOXO3, PUS7, CDH18, YTHDC2, ADNP2, KRTAP11-1,
ERC2, HECTD1, ARIH2, TCF25, TRIM37, CALR, ZCCHC7, ERN1, INPP4B, ITSN1, PITPNB, TYK2, RUFY1, SMURF1, ADGRG6, IQCN, PAIP2, RPL27, SIPA1L3, KCMF1, FOXP1, MAP3K2, ATP13A3, RACK1, PIP5K1A,
PPA1, CSDE1, LARP4, ZNF821, UBE2K, RPL27A, CRTAP, MYOF, SOS2, KIAA1217, VEZT, PSMD5, CGN, SPTSSB, RPL13A, LARP1, SLC25A25, DIAPH1, UBE2H, ZHX2, TASOR2, ADPGK, MAP4K3, NHS, ADNP

Down-regulated or lower (499):
ZXDC, PSD3, NEK11, SRSF9, DDX5, CDV3, NUMB, FBXW4, MYBL1, SDK1, ATP5F1A, DIAPH2, TUBD1, SIL1, MAP3K1, RPL8, NR6A1, AFF4, TMCC1, LYPD6B, SUZ12, SP3, PHF3, DHDDS, VPS13B,
STK17A, SEMA3C, PPM1E, CDK13, ERP29, CMIP, SSBP2, RNASEH1, BDP1, MAN2C1, DOCK1, AGAP1, FAF1, SLC24A3, SMARCAD1, GNB2, CCND1, KPNB1, CAMTA1, RSF1, BAZ2B, CNKSR3, DROSHA, RPS27, BBX,
SLMAP, DESI2, TSPAN13, PFN1, ITPR2, H2AC6, SETD2, GALC, DNAAF9, PTMA, PCNT, LARP1B, PAFAH1B1, ATRNL1, PLK2, FBXW7, WDHD1, AURKA, TLK1, ARPC2, CD2AP, PPFIA1, TPM1, ELF2, ZBTB4,
CHD9, DHCR24, SAMD12, GPC6, MTCL2, PTPN4, KDM4A, PTPN18, COMMD1, PARD3B, MICU1, NUCKS1, PTGES3, LRP10, HMCN1, LRMDA, TMSB4X, TACO1, RRP36, TBC1D16, CACNG4, EPS8, FDPS, EML5, CLASP1,
PARP1, GEN1, LIMS1, CFAP44, POM121C, EXOC2, KIAA1958, SLC7A1, CPA6, KMT2C, AP1S3, LOC112694756, REV1, PDPK1, NECAB1, COMMD10, SET, SRSF11, SLX4IP, PPP2R5C, ATXN1, EXOC4, PDS5B, DNASE1, THOC7,
XPR1, DMXL1, ARRDC1, EPC1, HYOU1, MECOM, NCAM2, RPRD2, FNDC3B, PIK3R1, KNL1, PLEKHA6, SLC39A6, SMG5, FGF12, NSMCE2, MAGED2, SLC38A1, STK24, CEP128, TM7SF2, RIC8B, RBM3, KDM4C, HELZ2,
EDF1, PDZD8, PTBP3, DDX6, UBE2D2, HIP1, MXD4, EMP2, TMEM164, KMT2D, RBFOX2, SRPK1, LRBA, NDE1, SYT1, PSMD12, ZNF652, NRG3, CPNE1, PLXND1, STARD10, CLSTN2, YWHAQ, UBTF, SPATS2,
PBX3, NCOA3, MKI67, CREB1, GSK3B, ZRANB3, USP32, CYB561, DIP2C, CRADD, SLC2A4RG, TYSND1, U2AF2, SPOPL, FRYL, DRC4, RCOR1, NAALADL2, AK1, PALLD, RHOA, ZDHHC20, CDC25C, SUGP2, PITPNC1,
DIP2B, ASH1L, CDK5RAP2, LGALS3BP, CUX1, KIF5B, TLE1, VPS50, RHOBTB3, NT5C3A, HSPH1, SCAF11, MYDGF, NLK, CLIC1, CEP55, ZHX1, INIP, TENM3, KDELR2, VPS8, MBD4, FANCM, LLGL2, DIS3L2,
AGO2, TAMM41, RSRC2, GNA12, FUT8, ELP2, CELSR1, PPM1L, TFAP2C, RNF13, RORA, SIDT1, HUWE1, ADRM1, SULF2, TMEM64, PDSS2, EVL, PFKP, LGR4, MPP2, MAGT1, VTI1A, SHANK2, HSPB1,
RAD51B, LMNA, TRAPPC9, TCF3, USP25, MAN1A1, BRI3BP, EP400, GOLT1A, TULP4, TOR1AIP2, PRR11, NRP1, KIF21A, PPP3CA, CCNI, HECTD4, HMGB1, SNX29, RSRC1, ATP5F1B, STX8, CTSD, POLA2, STOX2,
MED12L, TAF3, ARHGEF12, ZNF462, MIA3, ACTG1, DCAF7, PPP6R2, USP8, DNAJB1, CXXC5, ASTN2, NR2F2, PHF2, POGZ, WASHC5, STIM1, VASP, IRS1, NCOR2, THSD4, AMFR, SPINT2, TFF1, RAB11FIP3,
PTGES2, IDI1, PTPN11, CA12, PPP4R3B, RMND1, BRCA2, ARMC9, SAPCD2, RPL29, DHRS4L2, INO80D, ADCY1, BUB1, MEIS1, PCNX2, ERBB4, PEDS1, PRELID1, AMBRA1, POTEF, KDM6A, FOCAD, GFPT1, BAZ1B,
CUEDC1, STRBP, CALM1, SQLE, SYT10, MACROD2, CAPZB, ECE1, AP3D1, LYST, FOXRED2, RPL36, SMYD3, RMDN1, GREB1, NRDC, GNGT1, KRT19, DHTKD1, LIN54, TSPAN15, IFNAR1, SYNE2, NMRAL1, ANKRD12,
FARP1, PLXDC2, PIK3C2A, DSPP, ADAR, PARD3, NUSAP1, GATA3, GPHN, LMBR1, KITLG, UGDH, TRPS1, TKT, LMAN2, MALRD1, HDGF, XXYLT1, ZFP90, PTP4A2, CENPF, DNPEP, COX4I1, CSRP1, PSMC3,
PCBP3, PRXL2A, NEDD4, TNRC6C, IFI27, MAST4, SEC11A, CTNNBIP1, FAF2, DDAH1, ARHGAP11B, IFI6, TMTC3, DNMT1, RPL14, ANKRD11, TMTC2, SRRM1, AKAP9, ENPP1, CENPP, SLC25A1, TRIP12, GOLGA4, ULK4,
NCAPD2, MED27, TUBA1B, RBBP8, AUTS2, NFAT5, DLG1, DNAJC1, NRCAM, PMS2, MAML3, SNX24, AFG2A, GLCCI1, PPP2R2A, ITPRID2, CENPB, CCSER1, GULP1, LURAP1L, KMT2A, MROH1, MON2, ANLN, FRMD5,
KRT18, NSD1, ZIC1, AKAP13, SEC61A1, SAP130, TNRC6B, FBXL17, PRKCE, SMIM44, ATXN10, ZNF280D, HNRNPUL1, GPATCH2L, TPM3, TPX2, JARID2, PSMB2, EPS15L1, ST7L, SCAPER, TLE5, NME1, MCFD2, XRN1,
BACE1, STUB1, ISG15, SREBF2, CSNK1G1, PSME1, SIPA1L1, MAPK6, ZMYM1, XBP1, SLC25A2, SIRT1, WWOX, NCKAP5, CORO1B, GFRA1, AREG, TRIP11, TXN2, GNAS, CREBBP, RBL1, TTL, SYCP2, GLG1,
THBS1, ASPM, PPA2, SETX, VPS53, NHP2, TUBB4B, HP1BP3, RAB31, TET2, LMF1, STAT3, KARS1, DDHD1, SLC35F2, COG8, LPCAT1, ANKIB1, METAP1, SENP1, SMC4, PSMD8, TET3, HSPA4
